# JUND

Organism: Homo sapiens
Source: Harmonizome dataset LINCS L1000 CMAP CRISPR Knockout Consensus Signatures
Set type: gene perturbation
Association: gene-gene associations by differential expression of gene A following perturbation of gene B
Measurement: gene expression by L1000 assay

jun D proto-oncogene. The protein encoded by this intronless gene is a member of the JUN family, and a functional component of the AP1 transcription factor complex. This protein has been proposed to protect cells from p53-dependent senescence and apoptosis. Alternative translation initiation site usage results in the production of different isoforms (PMID:12105216). [provided by RefSeq, Nov 2013] (NCBI Entrez Gene Database, 3727)

Increased expression (250):
TACSTD2, LCN2, COG7, S100A9, S100A7, RPS4Y1, SLPI, S100A8, PAK1, PI3, RGCC, CA2, CSTA, YPEL5, GPRC5A, ATF3, DEFB1, CXCL8, CDKN1A, WIPI1, PTK2, CEMIP, C3, PERP, HTRA1,
CXADR, SPRR3, SAT1, ADAM28, RGS10, MAL, FOXC1, CLDN10, NEBL, PCSK1N, TARBP1, PDZK1IP1, TGFBR2, LGALS2, WFDC1, CAPG, PHLDA2, H2AC6, AQP3, MYO1B, YIPF5, ENC1, AK4, XPO7, GNA13,
KYNU, ANXA1, AKR1C2, VSNL1, KLF4, PEA15, MAP1LC3B, TM4SF1, DHRS9, TNFAIP3, VAMP8, SNAP25, BBOX1, CAMK2N1, PRNP, ATP6V1D, MVP, SLC2A3, SLC6A14, SGK1, CETN2, KRT5, CD9, CLNS1A, GNAS,
DKK1, CCNB1IP1, RNASET2, PECR, SPINK5, SIK1, MAP7, NEU1, SNHG32, ALDH3B1, KRT6A, AAMDC, CD58, PLLP, PCYOX1, PTPRO, SLC29A3, RAB11FIP1, S100A10, SH3GLB1, MICAL2, FAM107A, AKR1C3, CD74, REEP5,
RSL1D1, THBS2, DNAJC6, SERPINA3, HLA-DQA1, SPATS2L, CD59, ACOT13, RMND1, ANOS1, HEY1, NPM1, CLTB, TNFRSF10B, EXOC5, STON1, PADI2, GOLT1B, SERPINB1, GOT1, CLDN8, EAF2, TRIM29, DENND1B, CEBPD,
ZNF277, CTSD, BCL11A, SLC17A5, CX3CL1, ACP1, JAG1, LITAF, EVI2A, SLC38A2, DNAJB9, CDH1, PLEKHA1, OAT, SP140L, SERPINA5, RAB32, SERINC3, MCL1, AP1S1, FXYD2, IGBP1, ALOX5AP, FOXG1, SERPINB8,
ELL2, MED6, BTG3, IPO13, PRKCQ, LZTS3, CDH6, HSPD1, ATP6V1A, EHF, GRB7, SPRR1B, KLK10, RNF167, SPOCK2, ANXA2P2, GABRP, SLC4A1, AREG, TUBB2A, TSPAN1, ITM2C, NEDD9, AKIRIN1, ATP6V1F,
CX3CR1, GNAQ, ISG20, TSPAN31, PITPNC1, PLPPR4, DNAJC10, SLC47A1, SCNN1A, TMEM230, IL10RB, LTF, SLC15A2, ARHGEF3, GATD3, ABLIM1, LILRA4, DAZAP2, EMX2, ZMAT3, AKR1C1, FKBP1A, MAP3K2, KCNJ15, RALB,
ATP5F1C, DOK5, NMRK1, ATP6V1E1, DYNLT3, SNX10, PAPSS2, NTM, RBMS1, GCA, FOSB, WWC1, TP53I3, NPHS2, CSTB, CXCL2, RAB3GAP2, TNFSF10, VAV3, SMYD2, ADAMTS1, PPL, LAMTOR5, TPM4, SUGCT,
UCHL1, CADM1, RIPK2, RNASE6, MSMB, FLRT3, SKAP2, TSLIG2, ABHD4, RETREG1, ASCL1, STOM, ARPC3, PIGP, SNCA, GALNT14, HPCAL1, KRT23, VNN1, DAXX, SCEL, RPL14, YWHAZ, FCER1A, GDI2

Decreased expression (248):
CDC20, XIC, KANK2, DEFA5, GNA11, CD40, HEPH, CPS1, SSBP2, CD320, GOLGA8A, METRN, TFF3, REG3A, NTS, GUSB, LSM5, PGAM1, COMP, COL3A1, UGT2B17, GLOD4, HSD11B1, KIF18B, HNRNPM,
SAP30, FOXM1, BST2, LMNB2, TMSB15A, ADGRG2, BCHE, MATN2, CCND2, EPHB2, LUC7L3, HMGN5, CD163, MAGEA3, TOP2A, COL6A2, PAN2, IGFBP2, TGFB1I1, ANP32E, CCL8, C2CD5, TNC, DLGAP5, ZC3H13,
REG1B, JCHAIN, SUV39H1, EMP3, DAZAP1, MSANTD2, HOXC6, PRKDC, SYNM, ISLR, HNRNPL, OLFM4, SRD5A1, DEFA6, CNN3, C1QB, PDGFRA, ITPR3, RTN2, COL16A1, WDFY3, MYBL1, COL14A1, PDGFRL, KIF20A,
ADO, PLK1, TARDBP, PRKCB, PUF60, TIMELESS, HMGB1, ACTC1, G0S2, FAM13A, SACS, GEMIN4, SPON2, ACADVL, PTPN13, POLE, PBX1, PPA2, IFITM1, PRDX2, NEK2, NLGN4X, CCL4, DCHS1, ADAMTS3,
RPS6KA5, ARHGEF12, MCM3, RAMP1, LY6E, RHOBTB3, GAS1, NPY1R, CEP55, PENK, MFAP2, C1R, MAEA, TRRAP, NID1, PDZRN3, ESPL1, CDK13, PTBP1, TCF12, HAUS3, LTBP4, RAPSN, LUM, RUFY3,
MCM7, HERC5, HNRNPR, PNISR, PMP22, SMTN, RPA1, CBX5, REG1A, SLC29A1, MCM5, ALDH1A2, FIS1, IGFBP4, PAXIP1, IFT81, VPS13C, RNASE1, IFI6, KIF14, GTSE1, DNMT1, TNPO1, SYNE2, HMGB2,
MAGEA12, SUB1, LGALS1, MCM2, ZNF586, CFD, TLE2, MSL2, SDC3, TACC3, PRC1, PCGF3, NES, TAGLN, BCOR, CYP1B1, PTN, SMARCA4, PDLIM5, THOC6, C1QA, MELK, TENT4A, CCNB2, WTAP,
GPAA1, PDIA4, CDCA8, STK26, ZBTB20, TK1, CHST2, CRISPLD2, PDLIM4, TBX3, EDRF1, HELLS, GRK5, PDLIM3, HNRNPH2, PIK3R1, PDGFD, NEFH, PCF11, SKP2, PLA1A, FEN1, CSTF2T, USP7, VAMP1,
SUCLG2, PDE10A, PTP4A2, CILP, TNFAIP6, TMEM70, LEPR, CCL21, OTUD3, DCAF15, LBR, TMX4, ASPM, PLCB3, AKT1, MB, HNRNPD, SMC1A, ZEB1, SLTM, CD209, SAFB, ETS2, PXMP2, RAB8A,
IGF1, ENO3, APOB, KLHL41, LONP2, CROCCP2, ABHD6, ENPEP, TXLNA, SIDT2, EPHX2, HNRNPA2B1, SLC75A1, LTBP2, DBF4, PMEL, TIMP1, FBXO11, CYP3A4, CENPM, SAMSN1, SEMA6A, UBE2S

Link: https://ncbi.nlm.nih.gov/gene/3727
